MLX
Homo sapiens, Harmonizome dataset CM4AI KOLF21J CRISPRi Gene Perturbation Atlas

MLX, MAX dimerization protein. The product of this gene belongs to the family of basic helix-loop-helix leucine zipper (bHLH-Zip) transcription factors. These factors form heterodimers with Mad proteins and play a role in proliferation, determination and differentiation. This gene product may act to diversify Mad family function by its restricted association with a subset of the Mad family of transcriptional repressors, namely, Mad1 and Mad4. Alternatively spliced transcript variants encoding different isoforms have been identified for this gene. [provided by RefSeq, Jul 2008] (NCBI Entrez Gene Database, 6945)

Set type: gene perturbation
Association: gene-gene perturbation associations by differential expression of gene A following perturbation of gene B
Measurement: gene expression by RNA-seq

Increased expression (225):
KIF19 LRRC38 CRYBA1 SYTL4 MYH15 CHRNA6 PKHD1L1 PCDH12 PEX12 TAS1R1 C5AR2 WFDC8 OVOL1 GREM1 DMTN GJB3 RBM24 TLE6 STING1 WNT2 ZNF491 SCRG1 LINC02268 SCG2 PCDHB6
GJB5 ROBO4 ADGRE3 TMEM235 SPINK1 PEAR1 MAGEA6 RPEL1 RRAD PRODH2 ADGRG4 LRRC59 RGPD4 SLC10A4 OCSTAMP MMP20 VSX1 FGL1 PTGS1 LGALS9 PLXNA2 GPAT2 PAX9 CD69 KCNJ9
PDE7B EIF5B GABRA4 DIRAS3 NUGGC ARL17B NCKAP1L RGPD3 TDO2 SPMAP1 SLC2A2 SAG TTR PPP2R2D ARL14EPL LEKR1 PRDM7 DYNAP C20orf202 CXCL13 PNLIPRP2 LOC124902436 METTL27 TOMT YJU2
GBP7 AVPR1A ST6GALNAC2 HBG2 ZNF683 FMR1NB UTS2 TBX22 GPR6 NTRK2 PIGW SIX2 MYO7B TNFRSF13B SLC6A4 PCDHA2 FAM43A RNF183 GSC PRR11 SH3TC2 GREB1 SCRT2 NPIPB9 ULBP3
OLAH FGD2 CENPN GBA3 S100A14 RESP18 NUTM1 CXCR4 GOLGA6A OAZ3 CALHM3 HNRNPC CLEC4G ADGRA1 CST7 PHOSPHO1 NPBWR1 FHAD1 IL17REL MYF5 BRD3 OR56A4 EDN2 CDC20B EMP1
CGB2 POGK PRTN3 CCNI2 OPTC IL26 LMX1B C1orf185 ADRA2C SLC36A2 NR5A1 AMN LMOD2 IFITM5 IL1A TEX19 NRIP2 COL6A5 SIRPG ITGB6 TH LRRC43 ASCL1 LPAR5 ANXA2R
CARD9 XCR1 PLGLB1 AMIGO3 CYP2C19 NUTM2F NUTM2A PLOD1 CD226 DUOXA1 ISLR2 TBC1D26 TMIGD2 FZD9 CMTM8 DDX53 SNAI2 NR2F1 CALML5 TMEM52B CCDC74A TRIM26 HOXB1 GALNT10 GCM2
APOL6 MS4A12 CDH20 CFAP46 ALDH3B1 MAMSTR FSTL5 SMARCAD1 IGSF3 PRM1 DENND2D ZNF805 ING3 FAM234A CLDN20 PRICKLE2 SLC10A1 MAEA TRIM23 CEP85L SLC4A5 ARF6 CATSPERB PRKCA GATAD1
FBLN1 TSNAX CENPB ZNF862 DRG1 MIF SUOX RARB ADAMTS6 ERGIC3 TBPL1 PDE6G PTCH2 CYP2C8 CDH3 ZNG1B PPARD AKAP19 POLR2D MFAP1 RNF130 PRDM10 ZBTB3 RBM47 NAB1

Decreased expression (120):
ARFRP1, CTNNA3, DISC1, CCDC121, SNRPB2, SAP25, CSPG4, CMTM6, STAB2, NUFIP1, NXNL2, RPL13, AGBL1, SEC61B, SLC30A3, C1orf116, FAXC, IKZF1, ZFYVE1, MAP3K6, TCP11L1, SPSB2, RPS16, RAD51AP1, ITGA4,
FAXDC2, TMLHE, HPCA, EPHA6, VSTM5, EOLA1, STIP1, SERP2, BEX2, PACRG, ZFAND1, ARFIP2, TSC1, SKIL, ALG10B, GPRC5A, CXCL1, OR52N2, EBI3, WAS, SLC16A11, LCN15, MTTP, PCDHB4, RTL5,
HIPK4, DPPA3, TRIM73, VEGFD, ADAM21, DES, C9orf43, APOH, CCR9, PEBP4, CDH10, ZNF541, XKRX, FGFBP1, F11, CHRFAM7A, UTS2B, DNAJB7, UBA52, PRSS53, MGARP, POTEI, APOBEC4, FMO3, BEAN1,
RASSF8, ZNF696, CYB5R3, TFAM, PPM1D, CNR1, SF3B6, EYA1, NUDT2, KLKB1, CARNMT1, ANXA6, NAA30, LAPTM4B, KIF1B, DRC10, KLHDC8A, ABCC6, TMEM79, SHOC1, CSNK2B, ZCCHC3, CCDC150, DERL1, BCAR1,
ANXA7, MAN2A2, DVL3, ZNF639, FRMPD3, LRRFIP1, TMEM230, C1orf202, CXCL17, OR6A2, HSD17B1, CA11, SUGP1, TNFRSF10C, PDPR, SMIM14, LYPD1, DSG2, RAB6B, FZD2
